Organism: Homo sapiens
Source: Enrichr library RNAseq Automatic GEO Signatures Human
Set type: genes differentially expressed between conditions of a GEO RNA-seq study

Up-regulated or higher (250):
RP11-196I18.3, ZNF788P, IRX1, DSP, AC010970.2, CTD-2302E22.5, P3H3, COL4A1, DPH5, RAP2B, SPATA20, PRAME, EFHD2, DNASE1L1, TP73, CH507-9B2.5, RBPMS2, PCDHB5, ADAMTSL4, SOHLH2, AGA, MAP4K2, PDGFRB, ZNF229, AC009487.6,
PLXNA2, ARHGAP45, RADIL, IFITM2, RP11-152F13.13, FDXR, ZNF423, JCAD, NBPF10, DGCR6, SLC22A23, CH507-9B2.3, NME4, RPL37, RP11-1212A22.1, EPPK1, METTL27, NAMPTP1, FSTL3, ZNF185, INF2, ZSCAN1, PDPR, GNB3, P3H4,
RPS6, EPHA2, CPT1A, BORCS7-ASMT, TRIP10, CCNB1IP1, NTAQ1, PITPNM1, IRX3, HOXC5, GDF15, RPL9, PCYOX1L, SPATA18, VEGFB, SDK2, MORN1, POLH, FBN2, ZFHX3, KISS1R, LNP1, RP4-756H11.5, RPL6, COL12A1,
ASAP3, TUNAR, RPL17, ZNRF3, PNPLA2, ZNF578, RPL36A, MGST3, RILPL1, NHERF2, COL18A1, QTGAL, RPL12, KCNA3, GOT2P2, MRPL23, ZNF560, NBEAL1, SLC7A5P2, MSX1, TCFL5, RPS27L, ZNF835, CTSH, LRRC10B,
TPPP, PKD1P5, ANKRD33B, CAND2, TAF10, CSKMT, MGME1, CMBL, BCL3, PCDHGA10, TPBG, DNTTIP1, FAM120A2P, BLVRB, BP-21264C1.1, DIPK1B, RPS15, GCHFR, WASH3P, NPPC, CROCC, PPP1R2P10, PDZRN3, FADS1, ZNF20,
SESN1, PGGHG, IGSF9, MAK, CELSR1, PABPC1, MNMIP1, CCN2, LURAP1, LTA4H, RPS25, WNK2, ZFP36L1, SESN2, ZNF607, CCN1, GOT2P3, DUSP15, PARP4, CDIP1, TMEM150A, SPARC, TMEM132D, TCTN2, RPS2P5,
RPL23, CCDC169-SOHLH2, LEF1, NCR3LG1, TEKT2, IRX2, IPO5, PALD1, LAMA5, IMPDH2, KIF17, ZNF439, PAICS, YDJC, SLC44A2, FKBP10, TTLL4, GUSBP3, SACK1A, KAT2A, CSF1, FZD9, GADD45A, NTPCR, PSTPIP2,
PRSS35, FAM89A, COL5A1, ADAMTS7, RPL27, ZBTB32, MRC2, HAS3, PI4KAP1, ZFYVE21, GOLGA2P7, SMARCA2, ACTA2, PODXL, RP11-544O24.2, SHC1, RFX2, RPL3, PLD2, ABCC1, ANKRD9, YBX3, SMAD6, RPL30, PCSK4,
PLXNB2, XYLT2, MEST, AXIN2, ADM, FAM86C2P, RCN1, LIF, IRS1, AC125232.1, ITIH4, AXL, FEZF2, PDPN, CLEC18A, PIDD1, CLCN2, TRIP6, MYO7A, SLC4A11, GRAMD4, CLEC18B, LTB4R, FAT1, THEMIS2,
DRAM1, IGDCC4, STAC, SBNO2, POLR3D, NDUFAF2, LTBP4, GADD45B, STAT5B, HOXB1, INPP5D, COLGALT2, APCDD1, NFATC4, RPL10A, IRX2-DT, ZDHHC8, ZNF844, AEN, ADA, STPG3, ELFN1, CACHD1, C22orf15, RPL19

Down-regulated or lower (250):
TCEAL9, PDZRN4, NR4A2, SNCA, STC1, RP11-78H18.2, H2AC13, NMRAL1, SUSD4, GALNTL6, MMGT1, RWDD2B, DRGX, DDX60, TSPYL5, MBIP, IL1RAPL2, NDST3, BST2, PLXNA4, SMPDL3A, SLC35F4, ITIH5, INPP4B, ISLR2,
SORCS1, RERG, GFRA2, EN1, DTX1, RNASEH2B, RNASEL, RAB32, EPHA7, SLC5A7, ADGRG6, PSMD5, IFIH1, EYA2, ONECUT2, H2BC13, TMEFF2, CNTN5, GLS, CYP26A1, CERKL, SPRY1, FABP7, DOCK10, IFIT5,
BICD1, CDO1, SAMD5, SST, OAS3, SRPK3, GUCY1A2, BRINP2, OAS2, RXRG, MCCC2, SLITRK6, SLC37A1, SYP, RIMS4, ITGA6, PCDH7, SNX16, STARD13, ECEL1, HS3ST5, NOC2LP1, SYN3, RP11-692N5.2, GABRB3,
AL356053.1, ELAVL2, PRKG2, MANEA, PYCR1, CKAP2, OXCT1, TMEM200A, ADAP1, GAPDHP21, CTSF, SOX14, BTBD8, IGSF11, ZNF385D, PDE3A, PPP1R1C, ATP8A2, COL25A1, STMN2, ENOX2, KIRREL3, PRTFDC1, IFI44L, PAG1,
BCAR3, FERRY3, ARHGAP36, GPR173, CAPZA2, SLIT3, BEX2, FGF7, CDH11, JAKMIP1, CNR1, PCDHB10, B3GAT2, AMIGO1, PDGFD, PDE4B, TEX30, ETNK1, CDH12, NKX6-2, HLA-A, PCDHGB7, RAB6B, SHISA2, NXPH1,
ANKFN1, PCSK2, INSC, H2BC3, NBPF8, UGT2B4, MCF2L, PCDH10, H3C8, ERAP1, ISG15, NWD2, WI2-1896O14.1, MBP, SPP1, STAT1, FOXP2, MDGA2, VSX2, NPR2, TPD52, EBF1, RAPGEF5, ST8SIA3, GLCCI1,
PTER, PMP2, IFI6, MAD2L1, IRF9, DCHS2, STRADB, SCTR, H1-0, SOCS2, CHGA, AMOT, FGF12, HERC6, HLA-DPB1, NUAK1, GFRA3, NOVA1, ETV5, SAMD9, C2orf72, SVOP, ST3GAL5, CTD-3088G3.8, PITX2,
MOXD1, HLA-B, SH3KBP1, MYD88, SH3GL2, RIOX1, TMSB15B, SEMA3C, COL23A1, ARSF, MBTPS2, PID1, C1QL3, OAS1, EPB41L3, UCHL1, KCNA4, TRIM25, FUT8, POTEF, RIPOR2, PTPRN2, SMIM43, FOXD3, KCNIP2,
RASSF10, IFIT3, KCNA6, THY1, IFI27, ADCYAP1R1, SCG3, TAP1, CSGALNACT1, HS6ST3, CTHRC1, GABBR2, HAPLN1, CHGB, NDST4, EPHA5, LASP1NB, DTNBP1, NRG3, HMGB3, H2AC14, UGP2, KCNB2, ANKRD31, CCDC85A,
CDH10, EVX2, CDH7, PITPNM3, LY6E, POTEE, SPSB1, TAL1, IFITM1, IFIT1, DEPDC7, LEMD1, RET, MX1, CACNA2D1, EIF2AK2, AC004556.1, AMER3, PABPC4L, RP11-287D1.3, ALCAM, RP11-211N8.3, NSFP1, AC240274.1, NBPF26

Gene set: Ipsc-Derived Ctbp1-Mutated Reveal Neurodevelopmental GSE158754 1
Study: GSE158754
